Gene list: A549 TOFACITINIB 10UM 24H
Species: Homo sapiens
Database: Enrichr library Sciplex Drug Perturbation Signatures 2025
Set type: genes differentially expressed after treatment with a drug or compound
Resource: https://jaspar.elixir.no/

Up-regulated or higher (500):
ABCC2 ABL1 ACOD1 ACTG1 ACTN4 ACTR2 ADAM23 AFAP1L2 AFF4 AGPS AGR2 AHI1 AHNAK2 AKR1B1 AKR1B10 AKR1C1 AKR1C2 AKR1C3 ALCAM ALDH1A1 ALDH3A2 ALPK1 ALPK2 ANK3 ANKS1B
ANLN ANP32A ANTXR1 ANXA1 ANXA2 ANXA5 AP1S3 AP2S1 APLP2 ARHGAP18 ARHGAP21 ARL15 ARPC3 ARRB1 ASPM ATAD2 ATAD5 ATF6 ATN1 ATP1B1 ATP5MC1 ATP6V0D1 B4GALT5 BAMBI BECN1
BLTP2 BMPR1B BRI3BP BRIP1 BSG BTRC CADM2 CALM1 CALR CAMK2D CANX CAPZA1 CBX5 CCDC18 CCNF CCT3 CCT7 CD151 CD59 CD63 CD81 CDC42BPA CDC42EP3 CDC50A CDIN1
CEACAM6 CELF1 CENPE CENPF CFAP44 CHCHD3 CINP CKAP4 CLPTM1 CLSPN CLSTN1 CLU CNIH1 CNTN1 COL4A4 COL4A5 COL5A2 COX11 COX5B COX8A COXFA4 CPLX2 CSE1L CTNNA1 CTPS1
CTSD CTSS CUEDC1 CUL2 CXXC1 CYB5B CYP24A1 CYSTM1 DCAF7 DEK DFFA DHCR24 DHCR7 DHRS3 DHX30 DKK1 DNAJA1 DNAJC21 DNAJC5 DNM1L DOCK4 DST DSTN DYNC2H1 ECD
ECE1 ECH1 ECT2 EEA1 EGLN1 EIF2A EIF5AL1 ELAC2 ELF3 ELOVL6 EMC3 EMP2 ENO1 ENTPD6 EPHX1 ERC2 ERCC6L2 ERGIC1 ETF1 EXO1 EXOC6B FADS2 FANCL FCHO2 FDFT1
FDPS FKBP14 FLNA FNBP4 FTH1 FTO FXYD2 FXYD5 GABARAPL1 GALNT1 GAPDH GARRE1 GATAD2B GDE1 GIT2 GLG1 GMPS GNE GOLIM4 GPC1 GPC6 GPRC5A GPX2 GRB2 GSTP1
GTF2H3 H1-3 HACD2 HACD3 HGD HIF1A HMGA1 HMGCS1 HMGXB4 HNRNPAB HPGD HSD17B12 HSP90AA1 HSP90AB1 HSP90B1 HSPA4 IGF2BP1 IGFBP4 IMMP2L INCENP INSIG1 IQGAP1 IQGAP2 ITGB1 ITGB5
ITPRID2 ITSN2 JMJD8 JUP KANK2 KATNIP KDELR1 KEAP1 KIAA0232 KLHL15 KRT18 KRT19 KRT4 KRT8 LAMP1 LARGE1 LARP1 LARS1 LBR LDHA LIN9 LITAF LPP LRCH1 LRP10
LSG1 LYN MAML3 MAP3K2 MARCKS MAST2 MAST4 MASTL MBNL1 MBTD1 MDM2 MEGF8 MEGF9 MGAT5 MIA3 MIEN1 MKI67 MNT MORC4 MPDU1 MPG MRPL20 MTCL1 MYADM MYH9
MYO1B MYO5C MYO9B MZT2B NAE1 NCAPD2 NDUFAB1 NDUFB4 NDUFV1 NEDD9 NEO1 NFATC3 NFE2L2 NLN NOP56 NPM1 NQO1 NRBP1 NRCAM NRG1 NRIP1 NSD2 NUCKS1 OAZ1 OCIAD1
OSBPL10 OSGIN1 OST4 P4HB PAAF1 PARD3 PCDHB16 PCM1 PDE3A PDE4D PDE7B PDIA6 PDS5B PEG10 PERP PEX14 PFDN1 PFKFB3 PFN1 PHGDH PIGN PITRM1 PKM PLA2G4A PLCB1
PLCE1 PLCXD3 PLK1 POF1B POGK POLR2L PPIB PPP1R9A PPP3CA PRKCE PRR11 PRRC2B PRTG PSME4 PSMF1 PSPC1 PTGS2 PTMS PTOV1 PTPN2 PTPN3 PTPRK PTRH2 R3HDM2 RAB14
RAB33B RACK1 RAD21 RAI14 RAPGEF2 RARB RBBP6 RBL1 RBPMS RECQL REPS1 RFLNB RHOA RIPK2 RNASEH1 RNF168 RNF207 ROCK2 RPL11 RPL12 RPL13A RPL15 RPL18 RPL23 RPL31
RPL37A RPL38 RPL4 RPLP1 RPLP2 RPN2 RPS12 RPS15 RPS16 RPS17 RPS2 RPS21 RPS23 RPS25 RPS29 RPS4X RPS6 RPS6KA5 RPS8 RRP1B RSPO3 RSRC1 RTN4 RYBP S100A10
S100A4 SACK1H SAFB2 SANBR SCAF11 SCAMP2 SCD SCGB1D1 SDC1 SEC31A SECISBP2 SERBP1 SERF2 SERINC3 SERPINE1 SETX SIDT1 SKAP2 SKIC3 SKP1 SLC12A2 SLC2A6 SLC38A6 SLC39A10 SLC6A6
SLC7A11 SLC7A5 SLC7A7 SLIT3 SLK SNRNP200 SNRNP70 SNRPA SNX5 SOCS4 SPAG1 SPATS2 SPTBN1 SPTBN2 SQLE SREBF2 SRPK1 SRSF11 SSH2 STAU1 STEAP2 STIL STK38 STOM STT3B
STX8 SUPT5H SUPT6H SYNE2 SYNJ2 SYT1 TAF4 TAPT1 TAX1BP1 TBC1D8 TBL1X TBL1XR1 TBX18 TERF1 TERF2 TFAM THOC2 THSD7A TICRR TLN1 TM4SF1 TM9SF2 TMBIM6 TMCO1 TMEM131
TMSB10 TMX1 TNFSF15 TNPO1 TNS3 TP53I11 TP63 TPM4 TPX2 TRAM1 TRERF1 TRIM37 TRIP11 TSC22D1 TSKU TSPAN4 TTC3 TUBB TUBB4B TUFM UBA1 UBC UBL4A UBR4 UGDH
USP22 USP4 USP40 USP49 UXS1 VIM VRK3 WAPL WDR73 WEE1 WSB1 WWTR1 XPO7 XRCC6 YIF1B YWHAB YWHAE ZBTB38 ZFHX3 ZFP36L1 ZFP36L2 ZKSCAN1 ZMAT4 ZNF367 ZNF714

Down-regulated or lower (500):
AATF, ABCC1, ABCC3, ABCC4, ABHD2, ABL2, ACACA, ACSL3, ACTN1, AGAP1, AGFG1, AHCYL2, AK1, AKAP12, AKAP9, ALDH3A1, ALDH3B1, ANKIB1, ANKRD17, ANKS1A, AP3B1, AP4E1, APBB2, APTX, AQR,
ARB2A, ARF4, ARFGEF1, ARFGEF2, ARHGAP12, ARHGAP26, ARHGAP44, ARHGEF28, ARID2, ARIH1, ARPC2, ASH1L, ASPH, ATM, ATXN3, AVL9, BABAM2, BAIAP2L1, BBX, BCAS1, BCAS3, BDP1, BICC1, BLTP3B, BRF1,
BTBD2, C1RL, C5, CA12, CAAP1, CAMK1D, CASC3, CASK, CCDC125, CCDC57, CD109, CDC27, CDC42SE2, CDK13, CDR2, CEMIP2, CEP170, CHD9, CLINT1, CLIP1, CLIP4, CLTC, CMIP, CNKSR3, CNNM2,
CNOT10, CNOT2, COG5, COG7, COP1, CPNE4, CPT1A, CREBBP, CRIM1, CRK, CRTAC1, CSGALNACT1, CSNK1A1, CTBP2, CUL3, CUL4A, CUL5, CUX1, CYRIB, DAPK1, DCAF6, DCBLD2, DENND4A, DENND4C, DENND5B,
DGKG, DGKH, DHX9, DIP2C, DIS3L, DLG5, DLGAP4, DNAH14, DNAJC7, DNM1, DOCK1, DOCK5, DPY19L1, DUSP16, EBF1, EEF2K, EFNA5, EHBP1, EIF2S2, EIF3A, EIF3K, ENOSF1, EPB41L1, EPN2, EPS15,
EPS8, ERC1, ESYT2, ETNK1, EVA1C, EXOC6, EXT1, EYA4, FAF1, FAF2, FAM13B, FAM222B, FARS2, FBXL17, FBXL20, FBXO11, FBXO17, FGA, FGB, FGD6, FGG, FMNL2, FN1, FOXP1, FRMD3,
FRYL, GABPB1, GALM, GALNT10, GBE1, GCLC, GCNT2, GGNBP2, GIGYF2, GMDS, GNAQ, GNPDA1, GPATCH2, GPATCH2L, GPATCH8, GPCPD1, GPHN, GPR107, GPRIN3, GRAMD1A, GRAMD1B, GRB10, GSE1, GTF2I, GULP1,
HERC1, HIBADH, HIP1, HIPK3, HM13, HNRNPC, HNRNPL, HNRNPUL1, HSPA9, HSPG2, IBTK, IGF1R, IGFBP3, IGSF11, INO80, INVS, IREB2, ITCH, JARID2, KANSL1, KAT6B, KCNT2, KDM5B, KHDC4, KIF3B,
KIF4A, KIFC3, KLF3, KLF6, KLHDC10, KNTC1, KRT81, KSR1, KYNU, LAMA5, LAMB1, LARP1B, LASP1, LDLRAD3, LGR4, LLGL2, LMNA, LPGAT1, LRBA, LRMDA, LRP12, LRP8, LSM14A, LUC7L, LUC7L3,
MAGI2, MAP1B, MAP3K13, MAP3K14, MAP4K5, MAPK1, MCM9, MCU, MECP2, MED13L, MED27, MEIS2, METTL16, MICAL3, MLLT3, MLPH, MORF4L1, MPP3, MPRIP, MSI2, MTUS1, MUC5AC, MUC5B, MYCBP2, MYO1D,
MYO1E, MYOF, MZF1, N4BP2L2, NAA38, NAP1L1, NCKAP5, NCOA3, NCOR1, NF1, NFAT5, NFIA, NIBAN2, NINL, NOL11, NPAS2, NRP1, NUAK1, NUFIP2, NUMB, NUP153, NUP98, OGA, OPHN1, OS9,
OSBPL1A, OSBPL6, OTUD7B, OXSR1, PACS1, PAPPA, PATJ, PCDH9, PCGF5, PCNX1, PCNX2, PCSK6, PDE10A, PDE4B, PDXDC1, PDZD8, PGM2L1, PHACTR4, PHC3, PHF21A, PHLPP2, PIK3C2A, PIKFYVE, PITPNA, PITPNC1,
PKN1, PKN2, PKP4, PLAUR, PLCB4, PLIN3, PLS1, POGZ, POLA1, POTEF, POU2F1, PPA2, PPARG, PPP1R21, PPP2CB, PPP2R5E, PPP6R3, PRKAA1, PRKAR2A, PRKCA, PRKCSH, PRKD1, PRKDC, PRKRIP1, PRNP,
PROCR, PRPF8, PSEN1, PTGR1, PTK2, PTPRJ, PUM1, QTMAN, R3HDM1, RAB10, RAB11FIP3, RAB1A, RAB3GAP2, RABGAP1L, RALGAPA1, RARRES1, RBM39, RCOR1, RFX7, RHPN2, RICTOR, RIN2, RIOK3, RNF19A, RNF213,
ROBO1, RPS11, RPS6KA3, RPS7, RPTOR, RRBP1, RSU1, SAMD4B, SBF2, SBNO1, SCAPER, SCFD2, SDCCAG8, SEC63, SENP6, SEPTIN9, SFTPA2, SFXN5, SGMS1, SGPP1, SH3KBP1, SH3PXD2A, SH3RF1, SHANK2, SHTN1,
SIPA1L3, SLC20A2, SLC22A23, SLC23A1, SLC25A37, SLC25A43, SLC2A3, SLC33A1, SLC35F3, SLC38A1, SLC39A11, SLTM, SMAD3, SMAD5, SMARCA4, SNTB2, SNX1, SNX6, SOCS5, SPAG9, SPECC1, SPG11, SPPL2A, SPRED2, SPTLC2,
SQSTM1, SREBF1, SRGAP1, SRPK2, SRSF4, ST3GAL3, ST3GAL5, STAM2, STAT3, STIP1, STK24, SUCLG2, TACC2, TADA2A, TAF15, TANC1, TAOK3, TCF12, TCF20, TENT2, TENT4A, TFCP2, THSD4, TLN2, TMC5,
TMEM120B, TMEM164, TMEM41B, TNFRSF1A, TNRC6B, TNS4, TPCN1, TPM1, TPR, TRAK1, TRIM27, TRIM9, TRIO, TSPAN14, TTBK2, TTC17, TTC19, TTC28, TTC7A, TUT4, TXNRD1, UBA2, UBAP2, UBE2D3, UBE2E1,
UBE2E2, UBE2H, UBE4B, UNC5D, UNK, UPF2, USP3, USP34, USP53, UTY, VCP, VEZT, VKORC1L1, VPS13B, WDFY3, WDR43, WDR70, WDR72, WNK1, WWC1, WWOX, WWP2, XIAP, XPR1, YAP1,
YLPM1, YWHAZ, ZBTB1, ZBTB20, ZC3H14, ZC3H3, ZCCHC7, ZCCHC8, ZHX3, ZMIZ1, ZMPSTE24, ZMYM2, ZMYND8, ZNF146, ZNF207, ZNF251, ZNF3, ZNF407, ZNF496, ZNF609, ZNF644, ZNRF1, ZNRF3, ZSWIM6, ZSWIM7
